# Throughput Vta Exposure Emotional GSE36005 1

Organism: Mus musculus
Source: Enrichr library RNAseq Automatic GEO Signatures Mouse
Set type: genes differentially expressed between conditions of a GEO RNA-seq study

Up-regulated or higher (250):
Abcc6 AC109138.1 Acer2 Actr3-ps Acy3 Adam8 Adamtsl5 Adcy4 Adm Ahnak2 Alas2 Anxa5 Ap2m1-ps Apol11b Asap3 AY074887 B3gnt3 Bcl3 Blvrb C1ql2 Cacfd1 Calcr Capns1 Carns1 Cd248
Ch25h Cldn11 Clec14a Clec4a1 Colq Csf2rb Csf3r Cxcl12 Depp1 Dock6 Rho Egfl7 Eng Erbb3 Esrp1 Esyt1 Eya2 Fam78a Fgfr3-ps Fgfrl1 Fn1 Fth1 Gabra6 Galnt12 Gapdhrt
Gas6 Gask1b Gchfr Gh Gm10039 Gm10080 Gm10108 Gm10155 Gm10193 Gm10284 Gm10327 Gm10819 Gm11185 Gm11353 Gm11604 Gm11824 Gm11953 Gm11955 Gm12182 Gm12242 Gm12537 Gm12755 Gm12922 Gm12933 Gm12987
Gm13216 Gm14111 Gm14494 Gm15427 Gm15464 Gm15590 Gm16470 Gm18359 Gm21596 GM21987 Gm2308 Gm2445 Gm28374 Gm29609 Gm3222 Gm3724 Gm43712 GM43738 Gm44503 Gm44768 Gm44790 Gm4617 Gm4735 Gm4795 Gm4823
Gm4891 Gm4956 Gm5270 Gm5846 Gm5869 Gm6055 Gm6142 Gm6322 Gm6450 Gm6498 Gm6560 Gm7553 Gm7589 Gm8055 Gm8100 Gm9333 Gm9531 Gm9794 Gm9800 Gpc2 Grin3b Grtp1 Gsn Gstm1 Gvin3
Gypa H1f4 H2-T7 H2bc26 H4c8 Hba-a1 Hba-a2 Hba-ps4 Hbb-bs Hbb-bt Hhatl Hmox1 Hmx3 Hopx Hsd17b14 Hspa1b Hspg2 Ifitm3 Igfbp7 Ihh Insc Insl3 Itgb3 Itpr3 Jak3
Josd2 Kcnk5 Klk6 Lama4 Lamc3 Lcn2 Lct Ldlr Ldlrap1 Lgals1 Lilrb4b Loxl2 Lrg1 Lrrk1 Ly6a Ly6c2 Lyz2 Maff Mall Mif-ps6 Mrgprb1 Myh9 Myo1g Ndufa3 Nefh
Nefl Nefm Nfkb2 Nid1 Nod1 Ntng2 Or5b125-ps1 Ostf1 P2rx6 P2ry6 Palm3 Pglyrp1 Phospho1 Pin4-ps Pirb Plekhf1 Podxl Pomc Ppbp Ppic Ppm1j Prl Pxdc1 Tns1 Rab7b
Rbx1-ps Rhod Rpl7-ps7 Rpsa-ps10 Rsad2 Rtl3 Rufy4 S100a8 S100a9 Scgb3a1 Sfrp1 Spp1 Shq1 Sirpb1a Slc10a4-ps Slc12a7 Slc29a4 Slc38a2 Slc38a5 Slc45a3 Slc4a1 Slc4a2 Slc5a11 Slc6a4 Slco2b1
Smtnl2 Sox14 Sp7 Spsb1 Spta1 Sspo Swap70 Tdrp Teddm2 Tesc Tgm2 Tlcd3b Tmc6 Tmem252 Tmem38b Tnfrsf12a Tns2 Tph2 Trim10 Tubb4b-ps2 Vegfa Vwa7 Vwf Wdr86 Wnt5a

Down-regulated or lower (250):
Zbtb16, Lrch2, Pcp4, Ripor2, Arl14ep, Abi1, Armcx5, Lrrc40, Mal2, Eda2r, C87414, Rnf11, Pax6, Zfand4, Adcy8, L1td1, Cfap276, Yy2, Pcdhga4, Gm29216, Gm9964, Ap3m2, Cpe, 4921536K21Rik, Adcy1,
Galnt14, Itpr1, Ube2e3, Bmpr1b, Baalc, Thrb, Gabrg1, Zfp365, Drd1, Patj, Slc1a3, Frrs1l, Meioc, Nr3c1, Dsg2, Pde10a, Lrrc7, Pla2g7, Gabra3, Kcnj3, Tprkb, Cntn3, Mertk, Gm6863, Stxbp6,
Col17a1, Zfp810, Fosb, Grm1, Anks1b, Fam216b, Cpa2, Lin7a, Camk2d, Kcnh7, Dsc3, Plcz1, Sp8, Nfe2l3, Ano5, Spag5, Ankrd34c, Clvs1, Serbp1, Sycp1, Pou1f1, Kif11, Spata7, Fam169a, Zfp81,
Gabrb1, Slc15a2, Pou6f2, Cdh12, Ptprj, Rsrc1, Nav3, Map3k19, Lgalsl, Tlcd4, Sorbs1, Ica1l, Gm28845, Shisal1, Gm13378, Myt1l, Commd10, Gm43664, mt-Nd6, Cdkl5, Acsl3, Lrfn5, Dr1, Calhm4, Ero1b,
Asf1b, Olfm3, Cyrib, Purb, Cntn4, Tenm3, Zmat4, Plcb4, Folh1, Arpp21, Ppp3r1, Gm15387, Gpr137c, Slc2a13, Atp2b1, Gabrb3, Pals2, Hdgfl3, Rgs4, Zfp322a, Nr2e1, Uox, Gpr34, Hnrnpa3, Col26a1,
Spock3, Nlrp4f, Ppp1r3a, Lonrf3, Grm7, Rims2, Scn2b, Epyc, Tmem267, Hydin, Ttc19, Rpl19-ps12, Gm10123, Rpl10a-ps1, Mtrnr2l7, Cpne4, Gm2026, Ntm, Slc4a10, Slf1, Zfp781b, Spata20, Spic, Vps25, Pdzd9,
Sumo2, Ppp4r2, Pcsk2, Zfp941, Ntrk1, Ola1, Gm44821, Cyria, Ifit2, Ptpn4, Scn2a, Slc30a4, mt-Atp8, Ankrd13c, Bmal1, Scg5, BC035947, Gpm6a, Ap3s1, Egr1, Necab1, Efhc1, Pcdha4, Cyp2j9, Il1rapl1,
Gm18290, Hrh2, Pop4, Hnrnph2, Gm9762, Brinp1, Cxcl15, Mtpn, Dnah5, Ptprm, Rbm3, Gm4540, Gria1, Zc3h6, Ccna1, Grin2b, Pitpnc1, Tgm3, Btbd3, Cacng5, Prnp, Epha7, AC164883.2, Rap2b, Lrrtm4,
CT868723.1, Hif3a, Rbm48, Epb41l4b, Lrrtm2, Gja1, Acsl4, Prkce, Celf2, Tctn3, Medag, GM38400, Rps27, Pcdhga6, Adgrf2, Cyld, Cse1l, B3gat2, Xkrx, Gm10509, Gpx2-ps1, Ptpn2, Cntn6, Coq10b, Pcdhb13,
Cycs, Slitrk3, Magohb, Ccne2, Kcnd2, Rgs8, Odad2, Ppp3cb, Ntng1, Erich5, Fos, Cdk5rap1, Hmgb1, Stil, Sgip1, Gm10923, Dpp10, P2ry12, Nrg3, Gm2237, Asns, Gm18186, Tmem215, Hivep2, Ube2n-ps1

Study: GSE36005
